Organism: Homo sapiens
Source: Harmonizome dataset Carcinogenome Chemical Perturbation Carcinogenicity Signatures
Set type: small molecule perturbation
Association: gene-small molecule perturbation associations by differential expression of gene following small molecule perturbation
Measurement: gene expression by L1000 assay

Increased expression (378):
MMP2, RBP4, CXCR4, DFFA, TENT4A, LAP3, ETS1, TGFB3, CA7, DNMT3A, TESK1, FCHO1, FZD1, ESM1, MYL9, AURKB, TEDC2, PLA2G4A, GADD45A, TREML2, NFKBIE, TIMP2, ABCF1, CERK, SERPINA6,
PPOX, HYOU1, PPP1R13B, PLCL1, A1CF, SOCS2, LATS1, H2BC21, GRB7, CD1B, LOC102725023, ACVRL1, MMP10, LRRK1, ZNF154, BCL11A, KLHL21, ANGPTL8, MC4R, ZNF682, PRTN3, UGT1A8, ZNF318, MOB3B, PRDM14,
BUB1B, CIAO3, MTOR, COMP, IFNAR1, OR2C1, ZNF550, FSD1, CD200, CYRIA, SUPV3L1, APOB, RASL10A, SHC1, PCK1, MACO1, CCR9, FANCG, TMEM39B, GRPR, TIMM22, DOT1L, MRPL37, VEGFA, C8G,
KCNE2, ATP6V1B1, THRB, NIT1, ZNF273, SLC10A2, GDAP1, SOX2, KCNA1, MMP1, KMT2D, SLC35E2B, ITGA2, MMP13, DNAH2, SCN2A, OR10J1, RFNG, MEIS2, HROB, TMEM143, ZNF34, GCGR, NTF3, SPRED2,
TAF4B, ELANE, SLC27A3, RECK, RAPGEF5, HHLA1, TRANK1, RNF115, EGF, POLR1E, TRHR, CETN3, DUSP11, DUSP21, RFX3, VENTX, FGF23, FRAT1, TAC3, DOC2B, ZNF804A, RNF31, ARHGEF38, SRY, EGLN3,
SNAI2, RFTN1, TP73, KLF3, CEP170B, CPSF7, SNAP29, LOC102724652, DGCR2, PDE6B, RGS16, VAC14, WASHC5, DNAJC17, RAG1, TAS2R3, PAF1, NOTCH4, HSD17B6, AIPL1, PDE2A, PYY, GALR3, EAPP, GRIN2A,
CLDN14, ARHGAP25, NLGN4Y, DIPK1A, DRP2, CHST4, KATNIP, TRIM10, DOK5, ICAM5, KDM8, PRMT7, SLC26A4, BCL2L11, PPEF1, GALT, SSTR4, CEACAM4, XRCC3, ADRA2B, APOH, CLCNKB, KLF13, FUT1, FGFR2,
KCNK5, CHRNA3, OR2S2, MTAP, ADTRP, CNTFR, OPN1MW3, SCN3B, CD40, WDR7, DNASE1, NTNG2, CCDC177, ANGPTL2, PRKX, IKZF1, CAMKV, LRRC3, SLC14A1, DEFA4, INTS11, PTGIR, CD1E, HLA-DMA, GUCA2B,
SYN1, APOC3, MOCS1, CPSF4, NHERF4, DAO, FRMD1, P2RY4, KIF26B, DPYS, TM4SF5, COL8A2, RGL2, NECAB2, ADAM11, GHSR, OR1E1, AANAT, RASA2, KERA, CLXN, SSTR2, MED9, MMP9, RGCC,
CHAC1, TRAPPC6A, PRDM5, GJA9, GABRA4, ZNF250, GNGT2, EHMT2, TCIRG1, ADGRG3, SNAPC4, OR3A3, ARMCX4, PCDHGA9, CES2, PCDHGA8, ACTL8, PDE6H, PLVAP, PGLYRP1, APBB3, G6PC1, GDF9, GRIK4, MTSS2,
ZNF696, INSRR, RRH, DHX35, ZNG1A, SAMD4B, FOXE3, TJAP1, SLC22A13, MTNR1A, ZNF132, SMG9, PKDREJ, ZNF701, CXCL11, CDIP1, PCDHA9, IGFBP3, PPFIA2, ASMT, BMP4, RNF44, TSHZ2, TAS2R13, GCG,
SLC75A1, PLA2G2E, CFHR2, IL12RB1, UCP1, ADGRL4, LY6H, OR3A1, CLDN6, TMEM8B, PAX5, SLC7A4, ASGR2, FGF5, TBC1D31, CHST5, ANO2, PDCD1LG2, OVOL3, MMP24, HINFP, PKLR, PRAMEF10, HSPA6, ONECUT1,
CHST1, NT5E, FAM135A, FRMPD4, PRR14L, HOXD9, SSBP3, ZNF559-ZNF177, WDR46, GPRC5D, NPVF, ZNF232, MED22, RAB43, SERPIND1, TERT, HSF1, GABBR2, TAF1C, PEX6, THPO, COL6A1, SHB, LINC02854, CYP7B1,
FLT1, FOXH1, PON3, VTN, DCHS1, ORM2, GDPD2, OR2F1, SNX13, ADGRB2, GPR173, GABRA3, ZNF85, UBE2Q1, ZNF500, NOX4, SEMG1, PHF13, RAPGEF1, CNPY3, VILL, INSL5, CUZD1, AJAP1, ASGR1,
EMILIN2, PEX26, MAST3, PHKG2, GDF3, RCVRN, CD1C, PRKCE, ERN1, CDK11A, TRPC7, KNG1, SLC2A5, ORM1, BEND5, CLDN17, FAM76A, GRK5, CHD6, RASGRP3, GCNT4, EMX1, RAD54L, CHRM5, PLA2R1,
DIPK2B, FSHR, DGCR8

Decreased expression (57):
CAB39, CDC25B, HMG20B, TUBB6, BASP1, CD81, NPDC1, INPP4B, PCDHB16, CCNB1, VAT1, KCNK1, TES, KRT14, ARL6IP5, PPP2R2A, COPZ1, VPS35, LAGE3, SACS, SPRR2B, RPL39L, OXSR1, ANXA2, RPH3AL,
MICU2, PRKCH, MGST3, KCTD5, REXO2, S100A11, DNAJC15, NFKBIA, AFG3L2, SEMA4D, CAPNS1, RSRC1, SULT2B1, S100A10, SERPINB6, YTHDF2, DENR, GLOD4, SHOC2, TRIP12, IBTK, PSME1, RABAC1, CCNB2, NPC2,
BLVRA, MTMR6, ANO10, ANXA5, ZNF106, UBE2C, CDC42SE1

Set: CRCGN017_MCF10A.TP53.M_24H:O11
5-methylchrysene 32.63 um perturbation at 24 h in MCF10A.TP53.M (Carcinogenome)
